Set: Nitrendipine-10 mg/kg in Corn Oil-Rat-Heart-1d
Species: Rattus norvegicus
Database: Enrichr library DrugMatrix
Set type: genes differentially expressed in rat or human cells and tissues after a compound
Resource: https://ntp.niehs.nih.gov/drugmatrix/

Up-regulated or higher (299):
Tbc1d9b, Ndufa10l1, Decr1, Hhatl, Tmem223, Dapk1, Pnrc1, Dhrs7c, Csde1, Prodh1, Wbp2, Pla2g5, Ndufa5, Trak2, Acta1, RT1-Da, Bnip1, Ppp1cc, Pkig, Fabp4, Gypc, Hacd1, Gnb1, Chst10, Slc16a1,
S100a4, Ciao2a, Kmt2b, C18h18orf32, Plat, C20h6orf136, Nedd4, Cox6a2, Atp5mc3, Septin2, Smad5, Clpp, Nnt, Cep85, Ppp1ca, Pth2r, Ldhb, Ccdc47, Tmem126a, Psmb3, Alas1, Acadvl, Adgre5, Golga4, Psmb7,
Bsg, Vipr1, Anxa2, Hspa8, Rasl10b, Arhgap21, Rpl29, Penk, Itga7, Cox7b, Psme4, Psmd11, Nptxr, Tgm2, Dnlz, Fam111a, Nop53, Kcnt1, Acta2, Asic3, Psmd13, Mcrip2, Smim7, Rpl12, Trir,
Cavin2, Isca2, Psma1, Pfkl, Myh9, Banf1, Naxe, Plec, Rab3a, Prpsap2, Hrc, Polr2c, Fuom, Micos10, Tpsb2, Cse1l, Khk, Ddx1, Lamb1, Tns1, Fmc1, Tnfrsf12a, S100a1, Rpl39, Baat,
Hipk1, Schip1, Fkbp1a, Atp5mf, Ndufs7, Ehd2, Eif2s1, Phldb1, Puf60, Htra1, Vps29, Hmga2, Mbd3, Slc35f5, Ctdsp1, Mrps5, Rps17, Mif, Mrps24, Dram2, Papss1, Pmvk, Tmem41a, Slk, Araf,
Trim28, G0s2, Samm50, Tfrc, Chchd3, Tpm1, Tmem256, Phlda3, Tmem38a, Flna, Ankrd9, Pts, Isyna1, Akt2, Hcfc1r1, Msrb1, Tmem134, S100b, Ccr5, Rpl6, Selenop, Psmb10, Tnnt2, Slpi, Id3,
Popdc1, Dhrs1, Plxnd1, Rps15, Tigar, Srsf5, Ypel3, Cox17, Sdhb, Snapin, Apobec1, Rps3a, Cmbl, Kcnk3, Atp5mc1, Higd2a, Crat, Mag, Sert1, Ctsh, Rhoc, Rai14, Psmc4, Macrod1, Tmem82,
Slc6a8, Coq10a, Tmem14c, Gstp1, Timp4, Lamtor1, Pcsk6, Tln1, Hadh, Igfbp3, R3hdm2, Pacsin3, Dennd5a, Rps11, Foxa3, Jun, Map2k5, Ivd, Usp5, Slc4a3, Cryab, Plekha1, Vegfa, Eif4a1, Popdc2,
Podxl, Oxa1l, Spink8, Pip5k1c, Idh3a, Pcmtd2, Adprs, Rapsn, Taldo1, Tmem141, Glod5, Maf1, Pkdcc, Napg, Ywhag, Slc25a4, Tatdn2, Pklr, Rtn2, Arf5, Anxa5, Mrps9, Itgb1bp2, Grpel1, Cd74,
Nipsnap1, Lamtor2, Sars1, Tprg1l, Ucp2, Rtl8a, Urgcp, Pabir1, Prph, Fhl2, Ccdc12, Ibsp, Rangrf, Myh11, Clic5, Psmd3, Smtn, Akr1a1, Atp5f1d, Ppm1f, Myl3, Vps51, Tnni3, Ppp2ca, Gatad2b,
Rpl32, Ppp1r18, Plxnb1, Slc38a2, Mrps25, Lix1l, Pkp2, Zdhhc1, Lamp1, LOC120101643, Pcsk7, Alpk3, Nlgn2, Klc4, Manbal, Uqcc2, Sycn, Tagln, Sirt5, Chd4, Hfe, Ltbp4, Anapc2, Col6a3, Mrps35,
Bmal1, Ptp4a3, Arl1, Rrad, Nr3c1, Tpt1, Mrps14, Fth1, Fgf9, Ccn2, Col5a3, Scmh1, Obscn, Shank3, Hopx, Pitpnm1, Trim63, Postn, Ghdc, Adra2b, Odc1, Prdx1, Mybpc3, Faap24

Down-regulated or lower (300):
Acaa2, Acadl, Acat1, Acot13, Actn2, Actr10, Acyp1, Adprhl1, Akr1c14, Alas2, Aldh6a1, Alkbh3, Amfr, Anapc5, Ankrd10, Ankrd13c, Anp32a, Anp32e, Ap1s2, Apoo, Arf4, Arl2bp, Arl6ip5, Atp1b1, Atp2b1,
Atp5f1a, Atp5f1c, Atp5po, Atp6ap2, Babam2, Bag2, Bag3, Bckdhb, Bhlhe41, Bpnt1, Bri3, Btbd1, Bud31, Bzw2, C1qbp, Cacna2d1, Camk2g, Card19, Cavin1, Ccdc141, Ccnd2, Ccng1, Ccz1, Cd36, Cd63,
Cdc42, Cdc50a, Cdv3l1, Chmp5, Chpt1, Churc1, Ciao2b, Cidea, Cisd1, Cisd2, Ckm, Clp1, Clpx, Col2a1, Coq3, Cox5a, Cpd, Cpne3, Cpt1b, Cr1l, Cs, Ctsd, Cul3, Cxxc5, Cycs,
Dab2ip, Dars1, Dcn, Ddi2, Ddit4l, Ddx24, Ddx6, Dhrs11, Dlat, Dnpep, Dsp, Dstn, Dusp3, Dusp7, Dync1i2, Dynll1, Echs1, Ehd1, Eln, Ergic1, Fbxo9, Fbxw5, Fhl1, Fyttd1, Gabarap,
Gadd45a, Galnt2, Gask1b, Gbe1, Glul, Gpc1, Gpha2, Herpud1, Hibadh, Hip1, Hmgn1, Hnrnpk, Hprt1, Hrg, Hsbp1, Hspa5, Hspb6, Hspb7, Hspb8, Hspe1, Igfbp5, Irf2bpl, Itpa, Ivns1abp, Jade1,
Kcna2, Kgd4, Kiaa1191, Klc1, Klf4, Klf6, Klf9, Klhl41, Kmt5a, Lage3, Laptm4b, Ldb3, Ldhal1, Lman1, Lmod2, LOC685548, LOC690109, Lrrc4b, Ltap1, Manf, Mdh1, Mdh2, Mef2a, Mgat3, Mgp,
Mlip, Morc3, Mphosph8, Mrfap1, Mrpl27, Mrpl45, Mrps30, Mrps7, Msi2, Msl2, Mtmr2, Mxd4, Mylk3, Mypn, Napa, Ndufa3, Ndufb10, Ndufb11, Ndufb5, Ndufb7, Nexn, Nme2, Ola1, Pacc1, Palm2akap2,
Pcbp1, Pde4dip, Pdia3, Pdk2, Pdlim1, Pdp1, Pecr, Perp, Pfkm, Pgk1, Phb2, Pitrm1, Pln, Plpbp, Plpp3, Pmpca, Ppargc1a, Ppfibp1, Ppp1r9b, Ppp2r1b, Ppp3ca, Prkar1a, Psenen, Psma2, Psma5,
Psma6, Psmc1, Psmc2, Ptpn11, Qki, Rad23b, Raly, Rbbp7, Rbm18, Rbm39, Rbm8a, Rbpms2, Rcan2, RGD1561181, Rgs5, Rhoa, Rita1, Rnase4, Rpp14, Rps19, Rps20, Rps6, Rps8, Rrp7a, S100a16,
Scn1b, Scn4a, Scp2, Sdcbp, Sdhd, Secisbp2l, Selenof, Selenow, Serpinh1, Sertad2, Sesn1, Sf3b2, Sgcb, Sh3bgr, Slc25a3, Slc25a30, Slc4a1ap, Slc7a12, Smpd1, Snrnp27, Snrpel1, Snw1, Snx5, Sod1, Sorbs1,
Sparcl1, Srrm2, Stard7, Stat3, Stt3b, Sub1, Suclg1, Sulf2, Dst, Swi5, Sypl1, Tacr1, Tcf4, Tcp1, Timm10, Timm23, Tln2, Tmed2, Tmed9, Tmem11, Tmod3, Tpm4, Trappc13, Trappc2, Tsc22d4,
Tsen34, Tspan12, Tspan3, Tuba1b, Txn1, Txnip, Ube2b, Ube2j2, Ugp2, Uqcrc2, Uqcrh, Urod, Usp14, Vdac2, Vdac3, Vps25, Wdr1, Wdr13, Wsb2, Ybx3, Zbtb7a, Zc3h15-ps3, Zfand6, Zfp330, Zfp638
